# CPC006 THP1 6H-lde225 (nvp-lde225)-10.0

Organism: Homo sapiens
Source: Enrichr library LINCS L1000 Chem Pert
Set type: genes differentially expressed after treatment with a drug or compound
Resource: https://clue.io/

Up-regulated or higher (105):
ACAD8, ADCY9, AKAP13, ANGPT2, APOOL, ARHGAP11A, ARID4B, ATP6V0A1, ATP6V0B, BPIFA1, BRD3OS, CALCRL, CCKAR, CCL18, CCNB1, CCNB2, CCND2, CLPX, COIL, COPS7B, COPS8, CRBN, CREB1, CRYGB, CUL9,
DECR2, DNMT1, DTX2, EXOSC4, FSTL3, GABPB1, GMFB, H2BC8, HHLA1, HK1, HOXB8, IFNA2, IGF2R, IGFALS, IL6ST, ITGA4, ITGB3, JAG2, JMJD7, KAT8, KBTBD2, KCNJ16, KCNMA1, KLHL22, KLK8,
LDAH, LILRA5, LIMCH1, LRTM1, MAB21L1, MAGI1, MAPK1IP1L, MARS1, MPZL1, MTHFD2, MVB12B, NOP16, NPBWR2, NPEPL1, NR0B1, NR0B2, NR2F6, NRG1, NRXN3, NT5C, NTRK2, NUP214, OXA1L, PAH, PGAM1,
PHKA1, PNLIPRP2, PPFIBP2, PPIA, PRR14, PRR5, PSG1, PSORS1C2, RARB, REEP4, RELB, RPS6KB1, SFRP1, SLC25A13, SNHG20, SOS2, ST3GAL6, SYTL2, TAFAZZIN, TBC1D1, THAP9, TM2D3, TSKU, UBR7, USP15,
YME1L1, ZKSCAN5, ZNF451, ZNF646, ZNF768

Down-regulated or lower (63):
MYCBP, FST, ADAP2, CYTH2, ARPP19, ATXN7L1, WDR26, BBS4, ACO2, CRB1, DNAJC4, DICER1, ARMC1, AGAP2, CALM1, CCDC92, HCG4B, BAD, CD55, ZNF821, DUSP1, PLSCR1, ZSCAN16, DNAJC12, ZSCAN12,
PAPPA2, BABAM2, ZNF83, DHRS2, GOLGB1, ARFRP1, CDK1, HSD17B12, AKR1C1, APEH, CIB2, ERBB3, HEMK1, JPT2, EEF1G, EDA, COG7, FPGS, COL8A1, DEPDC5, BCAN, CD8A, PRKAR1A, ZNF91, HHEX,
ZPBP, CLDN7, ZNF862, CDKN1C, SKIC2, DOHH, DIMT1, BAHD1, ASAP3, ERG, CD86, ZYX, PPIG
